Organism: Homo sapiens
Source: Harmonizome dataset LINCS L1000 CMAP Signatures of Differentially Expressed Genes for Small Molecules
Set type: small molecule perturbation
Association: gene-small molecule associations by differential expression of gene following small molecule perturbation
Measurement: gene expression by L1000 assay

Increased expression (7):
ABCA8 1060P11.3 PCK1 PENK MME H2BC8 GSTA1

Decreased expression (3):
- ACSL1 (acyl-CoA synthetase long chain family member 1)
- TIPARP (TCDD inducible poly(ADP-ribose) polymerase)
- TRIP6 (thyroid hormone receptor interactor 6)

Set: BRD-K98381590_-666_A375_6.0_h_10.0_um
